CPC004 VCAP 6H-BRD-K36055864 (cycloheximide)-10.0
Homo sapiens, Enrichr library LINCS L1000 Chem Pert

Set type: genes differentially expressed after treatment with a drug or compound
Resource: https://clue.io/

Up-regulated or higher (66):
ANKRD17, APOC4, FUBP1, PCM1, BAX, DDB2, KIF5C, FBRS, CD6, NNT, SPAG7, ATG10, CYTH1, S100A13, DSC3, CDKN2D, ZSCAN5A, ZWINT, AMDHD2, PLS1, ZXDC, CCDC144A, ASMT, CA14, ZXDB,
APOE, PROS1, COLQ, EBNA1BP2, PKIG, CCNF, WASHC4, TMCO1, ARID5B, ENPP1, NUP62, CRBN, NCK2, MTCL1, ASGR2, SYK, DCT, P4HA2, ZSWIM1, ALDH6A1, HBB, CSNK1G1, ARHGAP33, BTD, CDC14B,
ASCC3, EPB41L2, PPIG, DCUN1D4, GAR1, MPP3, AKAP13, DNAH3, IFNA2, AURKA, XBP1, NUCB2, RETREG2, ZWILCH, DECR1, GINS2

Down-regulated or lower (72):
- ABHD6 (abhydrolase domain containing 6, acylglycerol lipase)
- ADGRA2 (adhesion G protein-coupled receptor A2)
- BRD3OS (BRD3 opposite strand)
- BSPRY (B-box and SPRY domain containing)
- CCHCR1 (coiled-coil alpha-helical rod protein 1)
- CCR9 (C-C motif chemokine receptor 9)
- CDK1 (cyclin dependent kinase 1)
- CENPC (centromere protein C)
- CNTN1 (contactin 1)
- CREBL2 (cAMP responsive element binding protein like 2)
- CRTC3 (CREB regulated transcription coactivator 3)
- CRY2 (cryptochrome circadian regulator 2)
- DCLK1 (doublecortin like kinase 1)
- DICER1 (dicer 1, ribonuclease III)
- DOCK6 (dedicator of cytokinesis 6)
- DPF2 (double PHD fingers 2)
- DTNA (dystrobrevin alpha)
- DVL1 (dishevelled segment polarity protein 1)
- EDA2R (ectodysplasin A2 receptor)
- EML3 (EMAP like 3)
- ERAL1 (Era like 12S mitochondrial rRNA chaperone 1)
- ERC2 (ELKS/RAB6-interacting/CAST family member 2)
- EYA2 (EYA transcriptional coactivator and phosphatase 2)
- GAS7 (growth arrest specific 7)
- HAVCR1 (hepatitis A virus cellular receptor 1)
- HFE (homeostatic iron regulator)
- HINT1 (histidine triad nucleotide binding protein 1)
- HNRNPL (heterogeneous nuclear ribonucleoprotein L)
- HSP90B1 (heat shock protein 90 beta family member 1)
- HSPH1 (heat shock protein family H (Hsp110) member 1)
- HTR2C (5-hydroxytryptamine receptor 2C)
- IFNW1 (interferon omega 1)
- IGHM (immunoglobulin heavy constant mu)
- ITGB3 (integrin subunit beta 3)
- KIF18B (kinesin family member 18B)
- KPNA6 (karyopherin subunit alpha 6)
- MAGI1 (membrane associated guanylate kinase, WW and PDZ domain containing 1)
- NOTCH1 (notch receptor 1)
- NPEPL1 (aminopeptidase like 1)
- PCLAF (PCNA clamp associated factor)
- PLXNA1 (plexin A1)
- PODXL (podocalyxin like)
- POLR1HASP (POLR1H antisense, pseudogene)
- PRX (periaxin)
- RBM15B (RNA binding motif protein 15B)
- RECK (reversion inducing cysteine rich protein with kazal motifs)
- REEP4 (receptor accessory protein 4)
- RFC2 (replication factor C subunit 2)
- RFPL2 (ret finger protein like 2)
- RFX1 (regulatory factor X1)
- RIMS2 (regulating synaptic membrane exocytosis 2)
- RPA1 (replication protein A1)
- RPL18 (ribosomal protein L18)
- RREB1 (ras responsive element binding protein 1)
- SERPINB13 (serpin family B member 13)
- SIKE1 (suppressor of IKBKE 1)
- SLC22A1 (solute carrier family 22 member 1)
- SLC29A1 (solute carrier family 29 member 1 (Augustine blood group))
- SLC30A10 (solute carrier family 30 member 10)
- SLC3A2 (solute carrier family 3 member 2)
- SMNDC1 (survival motor neuron domain containing 1)
- SNAPC3 (small nuclear RNA activating complex polypeptide 3)
- SOD2 (superoxide dismutase 2)
- SPINK2 (serine peptidase inhibitor Kazal type 2)
- SPPL2B (signal peptide peptidase like 2B)
- SRC (SRC proto-oncogene, non-receptor tyrosine kinase)
- SSTR3 (somatostatin receptor 3)
- SYNRG (synergin gamma)
- TAF6 (TATA-box binding protein associated factor 6)
- TOX4 (TOX high mobility group box family member 4)
- ZNF586 (zinc finger protein 586)
- ZPBP (zona pellucida binding protein)
